# CPC019 HEPG2 6H-BRD-K91836367-10.0

Organism: Homo sapiens
Source: Enrichr library LINCS L1000 Chem Pert
Set type: genes differentially expressed after treatment with a drug or compound
Resource: https://clue.io/

Up-regulated or higher (65):
- CHM (CHM Rab escort protein)
- ARID4B (AT-rich interaction domain 4B)
- PKLR (pyruvate kinase L/R)
- SOX11 (SRY-box transcription factor 11)
- APLNR (apelin receptor)
- B9D1 (B9 domain containing 1)
- USP6NL (USP6 N-terminal like)
- CEP104 (centrosomal protein 104)
- ZP2 (zona pellucida glycoprotein 2)
- TBC1D1 (TBC1 domain family member 1)
- IGF1R (insulin like growth factor 1 receptor)
- DKFZP434A062 (uncharacterized LOC26102)
- WASHC3 (WASH complex subunit 3)
- RTN3 (reticulon 3)
- IFNAR1 (interferon alpha and beta receptor subunit 1)
- KNG1 (kininogen 1)
- RB1 (RB transcriptional corepressor 1)
- RPL18 (ribosomal protein L18)
- ZPBP (zona pellucida binding protein)
- ITGB5 (integrin subunit beta 5)
- ZNRF4 (zinc and ring finger 4)
- MEAK7 (MTOR associated protein MEAK7)
- CLCN7 (Cl-/H+ antiporter 7)
- ZNHIT6 (zinc finger HIT-type containing 6)
- BRD3OS (BRD3 opposite strand)
- ZNHIT1 (zinc finger HIT-type containing 1)
- ZNF783 (zinc finger protein 783)
- POLR1HASP (POLR1H antisense, pseudogene)
- NPHS1 (NPHS1 adhesion molecule, nephrin)
- ZNF84 (zinc finger protein 84)
- PWP1 (PWP1 homolog, endonuclein)
- DYRK1B (dual specificity tyrosine phosphorylation regulated kinase 1B)
- WNT7A (Wnt family member 7A)
- LPCAT4 (lysophosphatidylcholine acyltransferase 4)
- HAX1 (HCLS1 associated protein X-1)
- EDA2R (ectodysplasin A2 receptor)
- RGS2 (regulator of G protein signaling 2)
- WSB2 (WD repeat and SOCS box containing 2)
- ZSCAN12 (zinc finger and SCAN domain containing 12)
- PPP1R14B (protein phosphatase 1 regulatory inhibitor subunit 14B)
- NRIP3 (nuclear receptor interacting protein 3)
- CES2 (carboxylesterase 2)
- EPHB2 (EPH receptor B2)
- IGHM (immunoglobulin heavy constant mu)
- KLK13 (kallikrein related peptidase 13)
- YME1L1 (YME1 like 1 ATPase)
- NSUN7 (NOP2/Sun RNA methyltransferase family member 7)
- TGM2 (transglutaminase 2)
- PATJ (PATJ crumbs cell polarity complex component)
- DUSP14 (dual specificity phosphatase 14)
- CSF2RA (colony stimulating factor 2 receptor subunit alpha)
- AHCYL2 (adenosylhomocysteinase like 2)
- PTPN22 (protein tyrosine phosphatase non-receptor type 22)
- PTPRC (protein tyrosine phosphatase receptor type C)
- ACD (ACD shelterin complex subunit and telomerase recruitment factor)
- MARS1 (methionyl-tRNA synthetase 1)
- CHRDL1 (chordin like 1)
- ZNHIT2 (zinc finger HIT-type containing 2)
- ZNF839 (zinc finger protein 839)
- HBB (hemoglobin subunit beta)
- ZRSR2 (zinc finger CCCH-type, RNA binding motif and serine/arginine rich 2)
- HIPK2 (homeodomain interacting protein kinase 2)
- ZNF93 (zinc finger protein 93)
- TM4SF1 (transmembrane 4 L six family member 1)
- HIC2 (HIC ZBTB transcriptional repressor 2)

Down-regulated or lower (43):
- HADHB (hydroxyacyl-CoA dehydrogenase trifunctional multienzyme complex subunit beta)
- ATP6V0A2 (ATPase H+ transporting V0 subunit a2)
- EGLN2 (egl-9 family hypoxia inducible factor 2)
- BCAN (brevican)
- ANKRD12 (ankyrin repeat domain 12)
- CLN3 (CLN3 lysosomal/endosomal transmembrane protein, battenin)
- EP300 (EP300 lysine acetyltransferase)
- GJB5 (gap junction protein beta 5)
- CLEC1B (C-type lectin domain family 1 member B)
- CLSTN1 (calsyntenin 1)
- DHRS9 (dehydrogenase/reductase 9)
- DSP (desmoplakin)
- ARHGEF7 (Rho guanine nucleotide exchange factor 7)
- FEV (FEV transcription factor, ETS family member)
- CHD3 (chromodomain helicase DNA binding protein 3)
- FXR1 (FMR1 autosomal homolog 1)
- DR1 (down-regulator of transcription 1)
- CHKA (choline kinase alpha)
- CTNND1 (catenin delta 1)
- HADH (hydroxyacyl-CoA dehydrogenase)
- ATP6V0C (ATPase H+ transporting V0 subunit c)
- CHRNG (cholinergic receptor nicotinic gamma subunit)
- ATP2B2 (ATPase plasma membrane Ca2+ transporting 2)
- OGFOD2 (2-oxoglutarate and iron dependent oxygenase domain containing 2)
- PSMG1 (proteasome assembly chaperone 1)
- EVA1B (eva-1 homolog B)
- C6orf62 (chromosome 6 open reading frame 62)
- ASGR2 (asialoglycoprotein receptor 2)
- H4C4 (H4 clustered histone 4)
- RAB27A (RAB27A, member RAS oncogene family)
- PAK6 (p21 (RAC1) activated kinase 6)
- APOC4 (apolipoprotein C4)
- ELK4 (ETS transcription factor ELK4)
- KIAA0753 (KIAA0753)
- ADM (adrenomedullin)
- CD81 (CD81 molecule)
- GABRA4 (gamma-aminobutyric acid type A receptor subunit alpha4)
- RAB11FIP2 (RAB11 family interacting protein 2)
- ALDOA (aldolase, fructose-bisphosphate A)
- CASKIN2 (CASK interacting protein 2)
- MISP (mitotic spindle positioning)
- CDC6 (cell division cycle 6)
- ITSN1 (intersectin 1)
